# RSC1A1

Organism: Homo sapiens
Source: Enrichr library LINCS L1000 CRISPR KO Consensus Sigs
Set type: genes differentially expressed after knockdown, knockout, mutation or overexpression of the named gene
Resource: https://maayanlab.cloud/sigcom-lincs/#/Download

Up-regulated or higher (247):
NEO1 TARDBP CALD1 FBN2 NSMF ABCA2 SC5D PTP4A2 ALDH2 GNG11 CTSH ZFP36L1 RUBCN MAP3K5 CUX1 G0S2 CCNL2 HMGB3 HNRNPM CDC7 LPCAT1 GOLGA8A PLCB3 ATP13A3 BRD4
ATP5F1D SMC4 MID1 SLIT2 LRFN4 FASN MGAT4B SMAD7 ENG ADGRF5 EPHB2 DVL1 FADS2 DGCR2 PCP4 SEC23A MRPL12 PLA1A NMU HNRNPA2B1 REPIN1 REG1B MDC1 KANK2 MACROD1
DBF4 WWC3 SQLE ENPP2 REG1A AUTS2 BBS1 PKN1 PLAAT3 PENK TGFBI ADAM9 KCNN2 RASA4 NACC2 ATP6V0E2 LTBP3 CIT PDE10A CCDC85B TIMP3 LOXL2 CCNG2 EML3 EHMT2
KLF13 MET SMYD3 ELN ZCCHC24 SPATA20 FZD2 AKR7A2 SORD LRBA PTCH1 CHST12 LGR5 TYMS LAMB1 MPHOSPH9 TOX3 GPATCH8 PTPRD EPCAM SUCLG2 GRB10 OLFM4 NIPSNAP2 LAMA5
INSIG1 CTSZ FAM149A SCRIB ABCC10 POLG2 SPRY2 ANP32E EFHD2 GOLIM4 DEGS1 GNA11 ADARB1 TFPI2 DPY19L1 PHACTR2 PCCA CHKA MMP12 GALNT10 CRLF1 ASPH CTBP2 LSS PGGHG
LEPR LGR4 ABHD2 NSD2 BTBD2 CBX6 CDC42BPB MMP1 KIF14 TIMM22 USP48 CALB1 ARHGAP33 SAC3D1 DGKZ SRGN PLXNA1 DNMT1 RERE CXCL13 NXN TNS3 DACH1 ZMIZ2 LIMCH1
TRIB2 HOOK2 FAM117A PRKAR1A NAA40 CLGN CDC42EP3 OTUD3 PNMA1 GPSM2 FOXF1 ENOPH1 ACACA SPON2 ALDH4A1 KIF5B TNFRSF14 MARCKSL1 PAXIP1 BAG3 AKR7A3 ZBTB18 DDAH1 ARID1A LRP8
INPP5A LAMP5 ACSL1 SMARCA4 LRP5 COL4A2 POLR2L ITPK1 SPOCK1 NR2F1 PITPNC1 SLCO1B3 MTCL1 LSM5 CMTM6 SMS PRKAR2B HNRNPR ARHGAP29 CHST2 CBX1 ALDH3A2 SIRT3 SCD RAD21
TSPAN4 CCND1 COL18A1 IGFBP5 BASP1 CYP51A1 TGM2 CXCL9 MLPH PLOD2 CLDN4 CPSF1 PEG10 NADK TIMELESS SMARCC2 ZMIZ1 REG3A TOM1L1 IGFBP4 NELL1 RBL2 TGFB1I1 FAM13A AGR2
KPNB1 SSH1 TMEM184B FSTL1 CKB EXPH5 CYFIP2 IGHMBP2 MYO5C SH3BP4 FBXW2 VEGFB TBL1X TNK2 MECP2 SMTN RNF43 SMAD6 NAV2 SP2 NUP210 PCDH9

Down-regulated or lower (243):
ABCA8 ABCG2 ABLIM1 ACKR4 ACTA1 ADAMTS5 ADGRG2 ADH1B ADM AK4 AKR1B10 ALDH5A1 ANXA1 AQP1 AQP3 ARNT2 ASS1 ATF3 BAALC BBOX1 BEX4 BHLHE41 BMP7 C1S C3
CA2 CA3 CARHSP1 CASP10 CCL20 CD52 CD59 CDC123 CEACAM1 CHEK2 CHI3L2 CIAO2B CLCA4 CLIC5 CLTB CLU CNOT4 COX4I1 COX6B1 CRABP1 CREM CRIP1 CRYAB CSRP3 CSTA
CTSS CXCL12 CYB5R2 CYP4B1 CYTL1 DAXX DCN DDX21 DHRS2 DLK1 DMD DNAJA3 DNTT DOK5 DRC9 DSG3 DUSP11 DYRK4 ECM2 EDN3 EEF1A2 EFNA1 EGR2 EGR3 EIF5A
EMP1 EN1 ENPEP EPYC ERP44 ESR1 ETHE1 FABP4 FABP5 FABP7 FCGBP FGF13 FMOD FOSL2 FXYD3 GABRP GAP43 GAPDH GAS1 GCH1 GIMAP4 GMFG GPR65 GPRC5A GYPC
HBB HBD HERC5 HOPX HPGD HSBP1 IFI16 IFI27 IFI6 IFIT1 IFIT3 IKBKE IL32 ISG15 ISG20 ITM2C JMJD6 KLF4 KLHL41 KMO KRT13 KRT14 KRT15 KRT5 KRT6A
LDB3 LGALS3BP LMCD1 LRRN3 LTF LY6D LYPD3 MAGED2 MAL MAP1LC3B MAP3K7CL MB MCL1 MED6 MFAP5 MSLN MSR1 MT1HL1 MUC5B MX1 MYBPC1 MYH2 MYL1 MYL2 MYOM2
MYOT MYOZ2 NMI NPY1R OAS1 OAS2 OASL OGFOD1 OLFML3 OPHN1 OPTN ORC1 OSGIN2 OXTR PADI2 PCM1 PDE4B PEG3 PI3 PKP1 PLA2G4C PLAC8 PLAUR PLIN3 PMP2
POU4F1 PPIF PPP1R3C PRDX6 PRKCQ RBKS RBM34 RBMS1 RETREG1 RGCC RNF125 RPP38 RRAD RSAD2 RSL1D1 RTN2 S100A14 S100A7 S100A8 S100A9 SCG2 SCGB1D2 SCGB2A1 SCGB2A2 SELENOW
SERPINA3 SERPINB1 SERPINB8 SLC16A1 SLC1A1 SLC2A5 SLC39A14 SLN SLPI SMAGP SMPX SP110 SPARCL1 SPRR1B SPRR3 SSPN STATH STOM SYNGR3 TANK TCIM TEX10 TFAP2C THBS2 TMEM140
TMEM45A TNFAIP6 TNFSF10 TNNC1 TNNC2 TNNI2 TOR1A TPD52L1 TPM3 TRAF3IP2 TRIM36 TSPAN13 TTN UFC1 UGT2A3 VNN1 YIPF6 ZFP36L2
